Organism: Homo sapiens
Source: Harmonizome dataset CMAP Signatures of Differentially Expressed Genes for Small Molecules
Set type: small molecule perturbation
Association: gene-small molecule associations by differential expression of gene following small molecule perturbation
Measurement: gene expression by microarray

Increased expression (99):
- TOP3B (DNA topoisomerase III beta)
- CTNS (cystinosin, lysosomal cystine transporter)
- NOVA2 (NOVA alternative splicing regulator 2)
- GEM (GTP binding protein overexpressed in skeletal muscle)
- H2AC8 (H2A clustered histone 8)
- SCN11A (sodium voltage-gated channel alpha subunit 11)
- TCL6 (T cell leukemia/lymphoma 6)
- DDIT3 (DNA damage inducible transcript 3)
- ARC (activity regulated cytoskeleton associated protein)
- KRT17 (keratin 17)
- BIRC3 (baculoviral IAP repeat containing 3)
- RNGTT (RNA guanylyltransferase and 5'-phosphatase)
- RGS3 (regulator of G protein signaling 3)
- SAT1 (spermidine/spermine N1-acetyltransferase 1)
- KLF6 (KLF transcription factor 6)
- JUN (Jun proto-oncogene, AP-1 transcription factor subunit)
- PTGS2 (prostaglandin-endoperoxide synthase 2)
- NR4A2 (nuclear receptor subfamily 4 group A member 2)
- SERPINB2 (serpin family B member 2)
- EGR1 (early growth response 1)
- GREB1L (GREB1 like retinoic acid receptor coactivator)
- PVT1 (Pvt1 oncogene)
- HMOX1 (heme oxygenase 1)
- KHSRP (KH-type splicing regulatory protein)
- TNFAIP3 (TNF alpha induced protein 3)
- PMAIP1 (phorbol-12-myristate-13-acetate-induced protein 1)
- HBB (hemoglobin subunit beta)
- IL11 (interleukin 11)
- KRT34 (keratin 34)
- H4C8 (H4 clustered histone 8)
- NGF (nerve growth factor)
- C1orf116 (chromosome 1 open reading frame 116)
- INHBA (inhibin subunit beta A)
- TCP11L1 (t-complex 11 like 1)
- ABL2 (ABL proto-oncogene 2, non-receptor tyrosine kinase)
- GK (glycerol kinase)
- RHOB (ras homolog family member B)
- MEGF9 (multiple EGF like domains 9)
- CDKN1A (cyclin dependent kinase inhibitor 1A)
- CHAC1 (ChaC glutathione specific gamma-glutamylcyclotransferase 1)
- CCN1 (cellular communication network factor 1)
- XDH (xanthine dehydrogenase)
- PPP1R15A (protein phosphatase 1 regulatory subunit 15A)
- CTH (cystathionine gamma-lyase)
- DUSP10 (dual specificity phosphatase 10)
- NR4A1 (nuclear receptor subfamily 4 group A member 1)
- ICAM1 (intercellular adhesion molecule 1)
- DDIT4 (DNA damage inducible transcript 4)
- IL24 (interleukin 24)
- TGFB2 (transforming growth factor beta 2)
- NFKBIA (NFKB inhibitor alpha)
- BMP2 (bone morphogenetic protein 2)
- CDKN1C (cyclin dependent kinase inhibitor 1C)
- CACFD1 (calcium channel flower domain containing 1)
- FERMT2 (FERM domain containing kindlin 2)
- CD83 (CD83 molecule)
- SMG7 (SMG7 nonsense mediated mRNA decay factor)
- GADD45A (growth arrest and DNA damage inducible alpha)
- CXCL8 (C-X-C motif chemokine ligand 8)
- RND1 (Rho family GTPase 1)
- CCL20 (C-C motif chemokine ligand 20)
- IL6 (interleukin 6)
- HSPA6 (heat shock protein family A (Hsp70) member 6)
- GADD45B (growth arrest and DNA damage inducible beta)
- ZFP36 (ZFP36 zinc finger CCCH-type)
- ETS2 (ETS proto-oncogene 2, transcription factor)
- CXCL2 (C-X-C motif chemokine ligand 2)
- ADM (adrenomedullin)
- STC2 (stanniocalcin 2)
- CISH (cytokine inducible SH2 containing protein)
- CXCL1 (C-X-C motif chemokine ligand 1)
- IL33R (interleukin 33 receptor)
- RGS4 (regulator of G protein signaling 4)
- MAFF (MAF bZIP transcription factor F)
- ZBTB10 (zinc finger and BTB domain containing 10)
- H2BC8 (H2B clustered histone 8)
- FGF5 (fibroblast growth factor 5)
- FOSB (FosB proto-oncogene, AP-1 transcription factor subunit)
- GPRC5A (G protein-coupled receptor class C group 5 member A)
- ATF3 (activating transcription factor 3)
- H1-3 (H1.3 linker histone, cluster member)
- RPL35A (ribosomal protein L35a)
- C3orf52 (chromosome 3 open reading frame 52)
- TNK2 (tyrosine kinase non receptor 2)
- ZCCHC14 (zinc finger CCHC-type containing 14)
- ADAMTS1 (ADAM metallopeptidase with thrombospondin type 1 motif 1)
- IDI2-AS1 (IDI2 antisense RNA 1)
- DUSP1 (dual specificity phosphatase 1)
- RND3 (Rho family GTPase 3)
- FOS (Fos proto-oncogene, AP-1 transcription factor subunit)
- CLDN1 (claudin 1)
- CXCL3 (C-X-C motif chemokine ligand 3)
- SNAPC4 (small nuclear RNA activating complex polypeptide 4)
- GTPBP1 (GTP binding protein 1)
- NR1H4 (nuclear receptor subfamily 1 group H member 4)
- GRAMD1C (GRAM domain containing 1C)
- PCDHB3 (protocadherin beta 3)
- CYTH1 (cytohesin 1)
- SVEP1 (sushi, von Willebrand factor type A, EGF and pentraxin domain containing 1)

Decreased expression (97):
- SLC25A23 (solute carrier family 25 member 23)
- MGP (matrix Gla protein)
- BAAT (bile acid-CoA:amino acid N-acyltransferase)
- SCAMP5 (secretory carrier membrane protein 5)
- SPTLC3 (serine palmitoyltransferase long chain base subunit 3)
- ZNF747 (zinc finger protein 747)
- CHRNB1 (cholinergic receptor nicotinic beta 1 subunit)
- CORO1A (coronin 1A)
- PRKAA2 (protein kinase AMP-activated catalytic subunit alpha 2)
- EFNB1 (ephrin B1)
- ZNF324 (zinc finger protein 324)
- KCNN4 (potassium calcium-activated channel subfamily N member 4)
- CCNA1 (cyclin A1)
- STAG3 (STAG3 cohesin complex component)
- DYNC1I1 (dynein cytoplasmic 1 intermediate chain 1)
- LRP3 (LDL receptor related protein 3)
- H2AC15 (H2A clustered histone 15)
- YPEL1 (yippee like 1)
- SLC1A3 (solute carrier family 1 member 3)
- IFT54 (intraflagellar transport 54)
- CYBRD1 (cytochrome b reductase 1)
- SLC16A10 (solute carrier family 16 member 10)
- MAGEF1 (MAGE family member F1)
- ZNF816 (zinc finger protein 816)
- CLIP4 (CAP-Gly domain containing linker protein family member 4)
- CNN2 (calponin 2)
- SLC35C1 (solute carrier family 35 member C1)
- TBX19 (T-box transcription factor 19)
- ARHGEF16 (Rho guanine nucleotide exchange factor 16)
- GJC1 (gap junction protein gamma 1)
- KDM5C (lysine demethylase 5C)
- CBX7 (chromobox 7)
- UGT8 (UDP glycosyltransferase 8)
- LSM14B (LSM family member 14B)
- GLI3 (GLI family zinc finger 3)
- DRC9 (dynein regulatory complex subunit 9)
- ELP6 (elongator acetyltransferase complex subunit 6)
- AKIP1 (A-kinase interacting protein 1)
- PRSS53 (serine protease 53)
- CSRNP3 (cysteine and serine rich nuclear protein 3)
- MUC3B (mucin 3B, cell surface associated)
- EHD3 (EH domain containing 3)
- ACTR8 (actin related protein 8)
- RTL8A (retrotransposon Gag like 8A)
- FOXN2 (forkhead box N2)
- GPX2 (glutathione peroxidase 2)
- ERMAP (erythroblast membrane associated protein (Scianna blood group))
- CILK1 (ciliogenesis associated kinase 1)
- NDRG4 (NDRG family member 4)
- DNAJC28 (DnaJ heat shock protein family (Hsp40) member C28)
- OSMR (oncostatin M receptor)
- GUCY1B1 (guanylate cyclase 1 soluble subunit beta 1)
- ASPHD1 (aspartate beta-hydroxylase domain containing 1)
- C9orf40 (chromosome 9 open reading frame 40)
- ITGB2 (integrin subunit beta 2)
- HYAL2 (hyaluronidase 2)
- CNTNAP3B (contactin associated protein family member 3B)
- CTSO (cathepsin O)
- DNAH7 (dynein axonemal heavy chain 7)
- HOXA1 (homeobox A1)
- ZBTB22 (zinc finger and BTB domain containing 22)
- HOXB13 (homeobox B13)
- ABHD17B (abhydrolase domain containing 17B, depalmitoylase)
- GLS2 (glutaminase 2)
- CNKSR1 (connector enhancer of kinase suppressor of Ras 1)
- NOD1 (nucleotide binding oligomerization domain containing 1)
- HERC6 (HECT and RLD domain containing E3 ubiquitin protein ligase family member 6)
- ANKFY1 (ankyrin repeat and FYVE domain containing 1)
- ZNF37BP (zinc finger protein 37B, pseudogene)
- CPNE7 (copine 7)
- PLCD1 (phospholipase C delta 1)
- C1S (complement C1s)
- P2RY2 (purinergic receptor P2Y2)
- DNAJC17 (DnaJ heat shock protein family (Hsp40) member C17)
- SHROOM2 (shroom family member 2)
- PPP2R3B (protein phosphatase 2 regulatory subunit B''beta)
- GLT8D2 (glycosyltransferase 8 domain containing 2)
- TBC1D8B (TBC1 domain family member 8B)
- TENM4 (teneurin transmembrane protein 4)
- PARD6A (par-6 family cell polarity regulator alpha)
- ZNF446 (zinc finger protein 446)
- CDH10 (cadherin 10)
- GPATCH3 (G-patch domain containing 3)
- KRT8P12 (keratin 8 pseudogene 12)
- AGPAT4 (1-acylglycerol-3-phosphate O-acyltransferase 4)
- NDP (norrin cystine knot growth factor NDP)
- AMDHD2 (amidohydrolase domain containing 2)
- CCNJ (cyclin J)
- ZNF768 (zinc finger protein 768)
- PRB3 (proline rich protein BstNI subfamily 3)
- BTF3P12 (basic transcription factor 3 pseudogene 12)
- NME5 (NME/NM23 family member 5)
- GRPR (gastrin releasing peptide receptor)
- CBY1 (chibby 1, beta catenin antagonist)
- NR2F1 (nuclear receptor subfamily 2 group F member 1)
- FIRRM (FIGNL1 interacting regulator of recombination and mitosis)
- IQSEC2 (IQ motif and Sec7 domain ArfGEF 2)

Set: beta-escin-4544
